Set: SGC-CBP30
Species: Homo sapiens
Database: Enrichr library LINCS L1000 Chem Pert Consensus Sigs
Set type: genes differentially expressed after treatment with a drug or compound
Resource: https://maayanlab.cloud/sigcom-lincs/#/Download

Up-regulated or higher (245):
A2M, ABAT, ABCA8, ACTR6, ADGRA3, ADI1, AGO3, ALAD, ALDH1A2, ALDH2, ALG6, AMPH, APPBP2, ARG1, ARMCX2, ASCL1, ATAD2, ATP1B1, ATP6V0E2, BAZ2B, BBS1, BBX, BCHE, BEX3, BMX,
BRD2, BST2, BTBD3, C4BPA, CAAP1, CADM1, CADPS2, CASD1, CASP2, CASP3, CCNE2, CCNF, CD99, CDK1, CDK5R1, CDO1, CEMIP2, CFI, CHI3L1, CNTNAP2, COG2, COL1A2, COL3A1, COL4A5, COX6A1,
COX6C, COX8A, CP, CPQ, CSRNP2, CTSO, CYBA, CYP39A1, DCT, DDHD2, DEFA4, DHFR, DMTF1, DNA2, DNAJA3, DPY19L1, DPY19L4, DPYSL3, DUSP2, DUSP6, DYNC1LI2, E2F8, EDRF1, EGR1, EGR3,
EIF1AY, ENAH, ENO2, ENPP4, ERBB2, FABP1, FADS2, FAM13B, FANCL, FBXO11, FGA, FGB, FGG, FNBP1, FUCA1, GABARAPL1, GBE1, GGH, GNAS, GOLPH3L, GPATCH8, GSPT2, HBB, HELLS, HLTF,
HMGN5, HNRNPL, HOXA5, HOXD1, HP, HSPA2, IARS2, IDH2, IFI6, IFITM1, IFITM2, IFITM3, IMPA1, ING3, IQGAP2, KANK1, KAT2B, KCNJ2, KCTD9, KDM5A, KIF15, KIF20A, KIF5C, KLHL23, LBP,
LMO2, LMO3, LOXL2, LRCH3, LRIG1, LTBP3, LXN, MAGED1, MAGEH1, MAPK1IP1L, MAPRE2, MARCKSL1, MCM9, MELK, MGP, MICU2, MOAP1, MTUS1, MX1, MYH10, MYO6, NAV2, NCAM1, NCOA1, NDUFB4,
NEK4, NES, NFATC3, NMT2, NR3C2, NRN1, NUCKS1, NXPE4, OAT, ORM1, PBX1, PCCB, PCSK6, PCYOX1L, PDE8A, PDLIM3, PEX11A, PHYH, PIGB, PKIG, PLEKHB1, PON3, PPM1A, PRAF2, PRAME,
PRDX2, PRKAR2B, PRKCH, PRKRIP1, PROM1, PRUNE1, PTCH1, PTGIS, PTP4A3, PTPRD, RAPGEF5, RBP1, RCBTB2, RELN, RFK, RPL39L, RPS4Y1, RUFY3, SCCPDH, SCG5, SECISBP2L, SELENOP, SERPINA7, SFTPB, SH3BGRL,
SLC25A4, SLC26A2, SLC26A3, SLIT2, SNX4, SOBP, SPRY1, SPTSSA, SRP54, SRP9, SRPRA, ST6GAL1, STAU2, SUCLG2, SYNM, SYT11, TCEAL9, TFAM, TLR4, TMEM106C, TMEM45A, TMPO, TMSB15A, TMX1, TOP2A,
TPD52, TRA2A, TRMT5, TSPAN7, TSPYL4, TSPYL5, UCHL1, UGT2B17, UQCRQ, VAMP1, VPS45, WWTR1, YME1L1, ZBTB10, ZBTB38, ZDHHC6, ZFPM2, ZMPSTE24, ZNF423, ZWINT

Down-regulated or lower (249):
ACLY, ADAMTS1, ADIRF, ADRB2, AGR2, AHNAK, AHR, AKR1C1, AKR1C2, AKR1C3, ALCAM, ALDH3A1, AMDHD2, AMIGO2, ANPEP, ANXA2, AP1M2, AQP3, AREG, ATG3, BBOX1, BCL2L1, BIK, BIRC3, BPHL,
BZW2, CALB1, CAPG, CARD10, CCL5, CCR7, CD86, CDH1, CDH16, CFD, CHRDL1, CLEC10A, CLU, COL15A1, CRIP1, CRYAB, CRYBG1, CSF2RA, CST1, CST4, CSTA, CTNND1, CTSZ, CXCL10, CXCL11,
CYP4B1, DES, DGKA, DHCR24, DHRS2, DKK1, DSG3, DSP, EDN1, EDNRA, EHF, ELF3, ENC1, ENPP2, EPAS1, ETS2, F2RL1, FABP6, FASN, FBN2, FCGR2A, FCHO1, FGF13, FGFBP1, FGFR3,
FLNA, FLRT3, FOLR1, FOSL2, FOXD1, FSCN1, FST, FSTL3, FXYD3, GABRP, GALNT3, GAS1, GATA6, GMDS, GPR171, GSN, HEY1, HMGCR, HMGCS1, HOXC6, HSPB1, HSPD1, ICAM3, ID3, IDO1,
IGFBP3, IGFBP6, IL18, IL1B, IL1RN, IL7R, INHBA, INPP4B, IRS1, ITGB4, JAG1, KCNJ15, KCNN4, KLF5, KLF6, KLK10, KLK11, KRT14, KRT17, KRT18, KRT19, KRT5, KRT6B, KRT7, KRT8,
KRT81, KYNU, L1CAM, LAMB3, LCP1, LDLR, LGALS2, LGR4, LMCD1, MAGEA1, MAGEA12, MAGEA3, MAGEA6, MAMLD1, MAST4, MGAM, MLPH, MME, MMP7, MSLN, MSMB, MSMO1, MYC, MYO1B, NCF2,
NEBL, NET1, NSDHL, NTM, OSR2, OXLD1, PALLD, PCOLCE, PDGFC, PDK4, PDZK1, PDZK1IP1, PENK, PERP, PHLDA1, PHLDA2, PI3, PITPNC1, PKM, PLK2, PLXNB2, PPARG, PRKAG2, PRNP, PRODH,
PRSS8, PSMB9, PTGES, PYCR1, RAB11FIP1, RBP4, REG1A, RIPK4, RNF128, RNF19B, RPP40, RPS26, RRAD, RRAS, RRS1, S100A10, S100A14, S100P, SCARB1, SCO2, SERPINA1, SERPINA5, SERPINB1, SERPINB2, SERPINB6,
SLC1A3, SLC39A8, SLC7A11, SNAI2, SNAP25, SOX9, SPATS2L, SPINT1, STC1, STK26, TACSTD2, TARP, TBC1D2, TBX2, TCL1A, TCN1, TENT5A, TFF1, TFF2, TGFBR2, TIMM9, TLR2, TM4SF1, TNFAIP6, TNIP1,
TNNC1, TNNI2, TNNT1, TPM4, TPSB2, TRIM16, TRIM29, TRIP10, TSC22D3, TSPAN1, TSPAN13, TSPAN4, TSPAN8, TWIST1, TXNIP, UTP14A, VAMP8, VDAC1, VEGFA, WNT5A, ZFP36L2, ZNF185, ZNF652, ZYX
